CPC006 THP1 6H-cot-10b-44.4
Homo sapiens, Enrichr library LINCS L1000 Chem Pert

Set type: genes differentially expressed after treatment with a drug or compound
Resource: https://clue.io/

Up-regulated or higher (192):
TDRD3, MTCL1, MAP7, TAF6, APOA1, ITGA7, NPAS2, TM4SF1, BAG3, ACLY, TCF20, NR3C1, P2RY2, DMWD, LAMA1, IGFALS, SLC25A13, TBC1D1, NPR2, CEP76, SLC27A3, PPP1CA, AQP1, NOS2, NPDC1,
BRD3OS, KCNJ16, BTF3P11, ITGB4, FSD1, UBR7, KRT6A, KAZALD1, PLCE1, TANC2, REEP4, NEU2, NPHP4, HUS1, PDE4DIP, ABR, DTX2, GGCX, KDM5B, HUNK, IPO7, NPAS1, HSPA1L, GMFB, MAB21L1,
TAX1BP1, MARS1, ABCC5, POU3F2, KLHL26, ICA1, KNL1, EXT1, CCND2, DNM1L, CCKAR, ANXA2P2, DCAF11, TAFAZZIN, MPZL1, ATP6V0A1, NTRK2, FASTKD5, FBXO7, SYNRG, HFE, MYCBP2, PTPRC, ENPP1, CDC14B,
CMAS, ABHD6, EI24, ANKRA2, AFF1, PGAM1, ALG8, DECR2, IGHM, ACTG1, PRR14, MPP3, CYP2E1, CFH, ITGA4, GUF1, PRNP, DLEC1, CPD, ITPR1, IGF1R, AKAP13, COPS8, HACL2, WFDC8,
COCH, SYTL2, CYBB, PPP2R5D, OGT, TAF1D, CALY, TADA3, NRXN2, PRKCI, CAPG, HNRNPA3, JUN, DYRK2, ENDOU, IFNGR1, DDX31, PTPRJ, NRG1, ZKSCAN4, IFNW1, PPFIBP2, PPIA, PAX4, NCR1,
CASP1, PCLAF, IFT122, TALDO1, ZNF451, COPS7B, CYP51A1, BCL7C, ULK2, TXNRD1, ATP5F1D, BHLHE40, BEX4, DOCK6, TAF4, TCP10L3, ARHGAP19, PRKD3, ALDH3A2, MEAK7, KCNK5, DKFZP434A062, HOMER2, MLEC, ATP1B1,
YRDC, JMJD7, IGFBP1, EXOSC4, NSUN6, IMPDH1, IL17RC, PCNA, NUDT9, APMAP, KAT8, DAPK1, MAPK1IP1L, PHKA1, CRBN, MGRN1, PTPRO, TEAD3, GABPB1, NOX4, COPZ1, ANXA2P1, CTSL, KCNA10, USP15,
HSPG2, ERG, RERE, CTNNAL1, TSKU, DPT, ATP6V0A2, INTS9, NPEPL1, CEP104, PATJ, IDUA, LDLRAP1, L1CAM, KCNA2, RFC5, ATP2B3

Down-regulated or lower (78):
FXR2, ARTN, CDC25B, ATP6V1D, CEP83, TFDP1, BABAM2, FAM13A, CD7, DEPDC5, GNAQ, ADGRB1, CADM1, CRYAB, SLC35F6, RECK, AFF3, HADHB, COL1A1, MAPKAPK2, CD68, BCAN, BAHD1, CYP3A43, CHD4,
ABCD1, HSD17B11, CNOT4, NUS1P3, AMZ2, CEBPE, SMNDC1, ZNF451, ATXN7L1, GATA3, CHI3L1, CHAT, ACTR2, CCNH, CTR9, ARL6IP4, CNNM3, ICAM3, ADSS2, CYP1A1, BCL7A, ATP7A, CD24, CPS1, TRAPPC13,
GGA1, TSR3, GRIN1, OXCT1, FBXW4P1, DOT1L, IFNA2, CHIC2, GPX1, CACNB1, FN1, COL4A6, ANO10, PAK6, DOHH, BANF1, AGL, PSMB10, TMEM267, FAM163A, ELP5, ZNF862, ABLIM1, EPB41L2, CEP135,
CSH1, ADCY2, BPESC1
